Organism: Homo sapiens
Source: Enrichr library LINCS L1000 Chem Pert
Set type: genes differentially expressed after treatment with a drug or compound
Resource: https://clue.io/

Up-regulated or higher (85):
AHCYL2 AKR1B10 AKR1C1 AKR1C2 AKR1C3 ALDH2 ALDOC AQP1 ASAH1 ATP9A BASP1 BNIP3 BNIP3L BPIFA1 CAPG CELF2 CFB CTSA CTSD CTSH CTSL DDX3Y DHCR24 ENPP2 FADS1
FGA FGB FGG FUCA1 GLRX GM2A GNPDA1 GPER1 GPNMB GREM1 HMGCS1 HMOX1 HSPB8 KDM3A KDM5D KYNU LDLR MAP1LC3B MATN2 MEIS1 MMP12 MSMO1 MUC5B MXI1 NDRG1
NEDD4L NEU1 NPC1 NPC2 PAPSS2 PCP4 PDGFD PDZK1IP1 PI3 PIK3R1 PIR PLIN2 PON2 RGS1 RPS4Y1 SCCPDH SCD SEMA4C SERPINB4 SOAT1 SPP1 SQLE TFF1 TFF3 TFPI
TM7SF2 TNS1 TPP1 TUBB2A TXNL4B WFDC2 WIPI1 WWOX XPO7 ZNF217

Down-regulated or lower (62):
CTSZ, SFRP1, DLK1, VGLL4, SMC1A, EZH2, MGP, NRN1, COL5A2, GBP1, ARL4C, COL1A2, TACC3, MMP7, GALNT3, ITGA6, ARHGAP29, SSBP2, LIMCH1, TOP2A, NMU, HOXB6, KIF18B, SOX9, PMM2,
GPRC5A, PRSS3, CHIC2, TFAP2A, TUBA4A, USP1, CD24, CTNNAL1, SMAGP, SERPINB5, DKK3, CRYBG1, RCAN1, ENC1, KRT19, FOSL1, VTCN1, SLBP, PDLIM1, F2RL1, PDGFRA, PLEKHJ1, RGS4, PTX3, KRT15,
PLBD1, EFEMP1, WNT5A, TM4SF1, GPM6B, EDN1, HBEGF, CADM1, MYBL1, DKK1, PRKAR2B, GABRP

Gene set: LJP009 HCC515 24H-KIN001-265-10
